GCDH
Homo sapiens, Harmonizome dataset LINCS L1000 CMAP CRISPR Knockout Consensus Signatures

glutaryl-CoA dehydrogenase. The protein encoded by this gene belongs to the acyl-CoA dehydrogenase family. It catalyzes the oxidative decarboxylation of glutaryl-CoA to crotonyl-CoA and CO(2) in the degradative pathway of L-lysine, L-hydroxylysine, and L-tryptophan metabolism. It uses electron transfer flavoprotein as its electron acceptor. The enzyme exists in the mitochondrial matrix as a homotetramer of 45-kD subunits. Mutations in this gene result in the metabolic disorder glutaric aciduria type 1, which is also known as glutaric acidemia type I. Alternative splicing of this gene results in multiple transcript variants. A related pseudogene has been identified on chromosome 12. [provided by RefSeq, Mar 2013] (NCBI Entrez Gene Database, 2639)

Link: https://ncbi.nlm.nih.gov/gene/2639
Set type: gene perturbation
Association: gene-gene associations by differential expression of gene A following perturbation of gene B
Measurement: gene expression by L1000 assay

Increased expression (250):
XIC COL4A5 GATM CXCL12 ESR1 VCAM1 CAMK2N1 ADAM28 MAP7 SCUBE2 SORL1 TFF1 PRKACB CDCA4 FCGBP TLCD3A TXNDC9 ZW10 FBP1 SDC2 SORD TRPS1 GUCY2C THBS1 RLIG1
WASHC4 MMP9 ACAT2 PLEK F13A1 CA2 XPO7 FGFR3 LEFTY1 GJA1 PBK PEG3 H2AZ2 SLC25A13 PLAU APOC2 PITPNC1 CDK14 SPARCL1 GZMK MAP2K6 TYROBP DHRS2 CPVL NUDT21
PER3 BCHE CTSK SLC39A8 SLC4A4 SCAMP1 PJA2 CD302 SATB2 NUSAP1 PSAT1 GSTM3 IQGAP2 PDZK1 ACSM3 GZMA SMC1A DCXR DENND2D HSD17B6 RAB25 RHOB SRSF1 ENPP1 B3GALNT1
UGT2B15 MMP13 MAN1A2 CCNA2 CCR7 CD83 COL5A1 MICAL2 AKR7A2 TNC SLC39A6 SPON1 HSD11B1 TEX30 TSPAN5 GLUD2 DLGAP5 IL2RB ARG1 GPR37 NEK4 GREB1 PCSK6 COL11A1 DCUN1D4
SELENOP CCNE2 FRS2 LTBP1 FABP1 CCL14 INSIG1 LINC00623 TMEM168 SELL ANOS1 PURA RFC5 RNASE2 SUB1 G3BP1 TAF9B SRP72 RAB20 OIP5 PPP3CA PPBP CDH3 HAL PLEKHF2
MFAP2 CCDC47 SERPINI1 TRPM4 FMO5 CD2 STEAP1 GTF2I HHEX CRYL1 FGL2 NCAM1 EIF4B CELSR2 SERPINA6 CLCA1 PER2 DLG5 GALNT7 GLIPR1 SSX2IP LMAN1 THBD WT1 MNDA
SERPINF1 PRKCB FTO ABHD6 FRY NAT1 FAM107A EGLN3 ENO2 UBE2N MYCN GLUD1 SUSD4 RAB4A UBE2J1 HS3ST1 LYN HOXB6 CPE FAM3C KRR1 C1QTNF3 ATP8B4 TRAPPC2 CDC7
TCEAL2 CDC42 CDKN3 FXYD6 DIP2C WWOX PTGER3 SRRM1 ZFAND1 ANXA6 SLC27A2 SERINC5 CAPN7 MAN1C1 NR1D2 PTBP3 SERPINA1 SLC16A1 CDH11 LAPTM5 SNCAIP TFF3 SEPHS1 ALDH5A1 IFRD2
ECHDC2 CYFIP1 ITGB3BP SRSF6 TCF21 ARL1 MAP3K5 HIPK3 KIF20A SLC1A3 CCL5 LIPT1 BBOX1 USP46 GDI2 FKTN TSEN2 SUMO3 CGRRF1 TDO2 SLC30A5 PIP4K2A FUBP1 SGPP1 MTARC2
OLFM1 CX3CR1 SCG5 CPQ CYP4A11 TMEM47 AKR1B1 IKZF1 EIF4EBP2 ABCE1 PRPF4 BACE1 TMX1 LYZ FCER1G DCP2 RPP40 TDP1 SET ATXN1 DACT1 ALDOB BUB3 TMEM38B GALNT10

Decreased expression (248):
PCNA KRT14 TM4SF1 HSPA1A RPS4Y1 AKR1C2 LGALS3BP EIF1AY ALDH1A1 GSTP1 AKR1C1 CDKN1A IGFBP6 PLK2 UBE2L6 AKR1C3 CRYAB LIMCH1 PERP SLPI MET CYP1B1 APOD DYNLL1 TIMP1
GNAS G6PD IFIT3 CHAC1 KDM5D GABRP JCHAIN MX1 PTP4A3 RB1 GPX3 ATF3 ALOX15B CHMP4A GDF15 AKR1B10 MVP HMOX1 AZGP1 KRT15 LAMP3 HSPB1 JUP UCHL1 KRT17
PPP1R15A IFI44L FLRT3 PSMB8 TUBA4A PLAAT3 SERPINB2 PRR7 DSP JAG1 KLK11 MAGEA3 GPRC5A ADIPOQ IFI6 NEU1 VGLL4 E2F2 DDX3Y GRK5 SYNM LPAR6 KRT7 SLC7A5 CLEC3B
LUM RBCK1 MAB21L1 IER5 GBA1LP ALDH3B1 KIF5B SFN RBPMS DKK1 DDRGK1 TYMS IDH3B RBM47 RRAD FOSB GABRE VPREB1 TMEM140 ACSL1 CTNND1 RTN2 IFI35 SNRPB GNG11
CYP4B1 FGFR1 CIDEC CEBPB PTPRA LAMB1 PDLIM4 AKAP12 NPY GLS KLF5 DNTT LY6E IFIT1 NOP56 ANXA3 NUPR1 BRD4 DNAJB2 MBNL2 CEACAM6 GADD45A KRT5 CFB RND3
FSTL3 ECM1 AOC3 PRSS8 GNA11 KLF4 RSAD2 TUBB2B PHLDA3 EFNA1 ZMAT3 ITGA3 VEGFA KLK5 GPRC5B EPHA2 KLK10 SORBS2 CEACAM5 SCGB1A1 SLC2A3 AMOTL2 PLCB4 NQO1 SNAP25
PLIN2 FGG NSFL1C GABARAPL1 HBEGF TIPARP SFTPB CCL20 ZMYND8 COCH TBX2 ATP1A2 KLHL41 H2BC12 ALOX5 STX3 S100A11 PTGS2 PLPP2 BMP2 KYNU ABHD4 MXRA7 CTSD PHB1
TSPO ALDH3A1 SMAD7 ATP1B3 IFI44 PLXND1 MAGEA12 ITGA7 CD55 RCBTB2 POU2AF1 GPNMB SLC2A6 BST2 CXCL5 TPD52L1 TNIP1 TAC1 TRIM16 CMAHP SCPEP1 HSPA6 HACD1 IGF2R PPL
TESC ABCC1 CRCT1 ZNF91 PRSS23 TAP1 FOLR1 DEPP1 SPP1 SMAD3 ID1 EPS8 HSPB7 RELN SCAND1 MCAM IFI30 CASP10 IL13RA2 CRIM1 ELF3 KDM5A SLC16A4 CKM ATF4
IGHMBP2 HSPB8 AREG PDZK1IP1 MYL11 RABEP2 TSPAN8 RTP4 DNM1L SNAPC1 CLIC5 OASL SASH1 UBB KRT6B CD151 IFRD1 MALL ESF1 SLC6A14 P4HA2 MZB1 CDS2
